CPC015 HEPG2 6H-terfenadine-10.0
Homo sapiens, Enrichr library LINCS L1000 Chem Pert

Set type: genes differentially expressed after treatment with a drug or compound
Resource: https://clue.io/

Up-regulated or higher (89):
- RFX1 (regulatory factor X1)
- AMACR (alpha-methylacyl-CoA racemase)
- FBXL12 (F-box and leucine rich repeat protein 12)
- ZNF512B (zinc finger protein 512B)
- NAXD (NAD(P)HX dehydratase)
- SMNDC1 (survival motor neuron domain containing 1)
- LLPH (LLP homolog, long-term synaptic facilitation factor)
- TFPI (tissue factor pathway inhibitor)
- FOXRED2 (FAD dependent oxidoreductase domain containing 2)
- CBFA2T2 (CBFA2/RUNX1 partner transcriptional co-repressor 2)
- C5 (complement C5)
- UBQLN2 (ubiquilin 2)
- AMPH (amphiphysin)
- PCLAF (PCNA clamp associated factor)
- IRS4 (insulin receptor substrate 4)
- DNAJC6 (DnaJ heat shock protein family (Hsp40) member C6)
- DLGAP4 (DLG associated protein 4)
- ASPA (aspartoacylase)
- GLI2 (GLI family zinc finger 2)
- ABCA5 (ATP binding cassette subfamily A member 5)
- PTK2B (protein tyrosine kinase 2 beta)
- ALOX5AP (arachidonate 5-lipoxygenase activating protein)
- BRCA2 (BRCA2 DNA repair associated)
- CDC20 (cell division cycle 20)
- CPOX (coproporphyrinogen oxidase)
- CTTN (cortactin)
- GUF1 (GTP binding elongation factor GUF1)
- RAP1GAP (RAP1 GTPase activating protein)
- CLPX (caseinolytic mitochondrial matrix peptidase chaperone subunit X)
- PRCP (prolylcarboxypeptidase)
- TOR1AIP1 (torsin 1A interacting protein 1)
- CALM1 (calmodulin 1)
- ATN1 (atrophin 1)
- FAIM (Fas apoptotic inhibitory molecule)
- EDNRB (endothelin receptor type B)
- CCL25 (C-C motif chemokine ligand 25)
- KAT6A (lysine acetyltransferase 6A)
- ARHGAP33 (Rho GTPase activating protein 33)
- PTGDR (prostaglandin D2 receptor)
- NUP62 (nucleoporin 62)
- CDC14A (cell division cycle 14A)
- TG (thyroglobulin)
- PPM1H (protein phosphatase, Mg2+/Mn2+ dependent 1H)
- COMMD8 (COMM domain containing 8)
- CPNE6 (copine 6)
- XPNPEP1 (X-prolyl aminopeptidase 1)
- ADH5 (alcohol dehydrogenase 5 (class III), chi polypeptide)
- CALU (calumenin)
- DTL (denticleless E3 ubiquitin protein ligase adapter)
- HOMER2 (homer scaffold protein 2)
- CHRDL1 (chordin like 1)
- MARS1 (methionyl-tRNA synthetase 1)
- APOC4 (apolipoprotein C4)
- DEFB1 (defensin beta 1)
- MYO10 (myosin X)
- ARID5B (AT-rich interaction domain 5B)
- DSG2 (desmoglein 2)
- HSD17B11 (hydroxysteroid 17-beta dehydrogenase 11)
- ACAA2 (acetyl-CoA acyltransferase 2)
- C11orf71 (chromosome 11 open reading frame 71)
- CAV2 (caveolin 2)
- SMC1A (structural maintenance of chromosomes 1A)
- CX3CR1 (C-X3-C motif chemokine receptor 1)
- BATF (basic leucine zipper ATF-like transcription factor)
- EN1 (engrailed homeobox 1)
- AKR1C2 (aldo-keto reductase family 1 member C2)
- BRD3OS (BRD3 opposite strand)
- CBLL1 (Cbl proto-oncogene like 1)
- ACO2 (aconitase 2)
- MAP2K2 (mitogen-activated protein kinase kinase 2)
- CCDC59 (coiled-coil domain containing 59)
- ATXN1 (ataxin 1)
- ITGBL1 (integrin subunit beta like 1)
- BCR (BCR activator of RhoGEF and GTPase)
- CT62 (cancer/testis associated 62)
- ARHGAP35 (Rho GTPase activating protein 35)
- DNMT3L (DNA methyltransferase 3 like)
- NVL (nuclear VCP like)
- TP53BP1 (tumor protein p53 binding protein 1)
- VWA7 (von Willebrand factor A domain containing 7)
- BTN3A3 (butyrophilin subfamily 3 member A3)
- SYK (spleen associated tyrosine kinase)
- GABRB3 (gamma-aminobutyric acid type A receptor subunit beta3)
- UGCG (UDP-glucose ceramide glucosyltransferase)
- DOCK9 (dedicator of cytokinesis 9)
- SOX11 (SRY-box transcription factor 11)
- CSTF2T (cleavage stimulation factor subunit 2 tau variant)
- ASPN (asporin)
- ATXN10 (ataxin 10)

Down-regulated or lower (55):
ADAM17, ADCK2, ADM, ADRA1A, AHNAK, ANK2, ANXA2P2, ARHGAP25, ASAP2, ATP5PO, ATP7A, BBS4, BPIFA1, C2orf68, CACNA1A, CAP2, CCDC33, CCDC40, CCND3, CCP110, CENPC, CSF2RA, CTRB2, DAXX, DCK,
DCP1A, DCPS, DHDDS, DNAH3, EED, EFR3B, EIF2B3, EIF4ENIF1, EML3, EPB41L1, FLAD1, FPGT, GJD2, GP2, HMOX1, IL16, LINC01565, LOC400084, MMP1, MUC1, NAV2, NRG1, OPRM1, OR2W1, PPARD,
RAB27A, SMC4, TFDP1, UBE2J1, UBE2L6
